CPC006 HEPG2 6H-tgx-115-160.0
Homo sapiens, Enrichr library LINCS L1000 Chem Pert

Set type: genes differentially expressed after treatment with a drug or compound
Resource: https://clue.io/

Up-regulated or higher (37):
SFN, CPN2, ALG12, HEMK1, DKK3, CYP51A1, BMP10, KIF5C, DHRS12, CAPN10, ADAM17, SYNGR3, SLC5A6, CD81, C1orf35, ZXDB, ATXN10, HDAC6, ZXDC, ERG, EBP, ENTREP3, ZWINT, ALDOB, COMT,
EIF2B3, CA4, ANKRD12, KIF20A, HNRNPH2, EPOR, CYP2J2, DCTN5, CLDN15, MARS1, GRIK1, CHRNG

Down-regulated or lower (32):
SEC61A2, ADA, ABCC6, B3GNT3, EML3, CCL22, ALDH9A1, ATP6V1D, HMGCS1, ALDOA, ABCC8, GNG5, LMX1B, CLEC1B, BZW1, CLEC16A, AMPD1, CFLAR, ELSPBP1, PRPF18, BTF3P11, OR7C1, NCK2, CALML4, CDC16,
KRT31, ATF7IP, IL16, IL6ST, SNTB2, PRDX6, LPGAT1
